# BRD-K43620258_3,5-dichloro-2-hydroxy-N-(2-methoxy-5-phenylphenyl)benzenesulfonamide_HCC515_6.0_h_80.0_um

Organism: Homo sapiens
Source: Harmonizome dataset LINCS L1000 CMAP Signatures of Differentially Expressed Genes for Small Molecules
Set type: small molecule perturbation
Association: gene-small molecule associations by differential expression of gene following small molecule perturbation
Measurement: gene expression by L1000 assay

Increased expression (130):
1060P11.3 AARS1 ABLIM1 ACBD3 APBB2 AREG ARG2 ARHGEF2 ARMCX3 ASNS ASS1 ATF3 ATF4 BHLHE41 BTG1 CARS1 CCL20 CD55 CDKN1A CEBPG CEMIP CHAC1 CHIC2 CLDN3 CRABP2
CTH CXCL1 CXCL2 CXCL3 CXCL8 DDIT3 DDIT4 DNAJB9 DUOX2 DUSP4 DUSP5 EEF1A2 EGR1 EGR3 EPRS1 EREG F3 FHL2 FOSB FOSL1 G0S2 GADD45A GARS1 GEM GFPT1
GRB10 H1-0 HBEGF HERPUD1 HMOX1 HSPA13 HYOU1 IARS1 ICAM1 IER3 IFRD1 IGHM JAG1 JCHAIN JUN JUND KLF4 KLF6 LARP6 LIF MAFF MAMLD1 MGLL MICAL2 MOCOS
MTHFD2 NAMPT NFIL3 NIBAN1 NIT1 NR4A1 NR4A3 NRIP1 OLFML2A PCK2 PER1 PGF PHLDA1 PHLDA2 PMAIP1 PPP1R15A PPP2CB PRKACB PSAT1 PTX3 RELB RHOB RIPK2 RND3 S100A11
S100P SARS1 SAT1 SCGB1D2 SCGB2A2 SDCBP SEC24D SHMT2 SLC38A1 SLC3A2 SLC7A1 SLC7A11 SNAI2 SOX9 TARS1 TBC1D9 TCN1 TIPARP TNFAIP3 TNFRSF10B TRIB3 TSC22D3 TXNIP UPP1 VEGFA
WARS1 XBP1 YARS1 ZFP36 ZFP36L2

Decreased expression (41):
ATF5, B3GNT1, BCHE, CCND1, CD200, CDC25A, CHCHD7, CIAPIN1, CP, CXCL14, F2R, FABP5, FGFR3, GINS2, GNPTAB, HMGN3, HOXA5, HOXB7, HSD17B11, HSPA1A, ID1, ID3, IFIT1, IFITM1, IMPA2,
JADE2, LMO2, MCM3, NME4, PEBP1, POSTN, PRSS23, RCN2, RNASET2, SDC2, SELENOW, SNRNP25, SRSF7, STOM, TMEM97, TNFSF10
